Gene set: TAK-901_HT-29
Species: Homo sapiens
Database: Harmonizome dataset Tahoe Therapeutics Tahoe 100M Perturbation Atlas
Description: TAK-901 perturbation in HT-29 cell line (Tahoe Therapeutics)
Set type: drug perturbation
Association: gene-drug perturbation associations by differential expression of gene following drug perturbation
Measurement: gene expression by RNA-seq

Increased expression (100):
- LMO7 (LIM domain 7)
- EXT1 (exostosin glycosyltransferase 1)
- MYH14 (myosin heavy chain 14)
- SMAD3 (SMAD family member 3)
- FTH1 (ferritin heavy chain 1)
- TNFRSF21 (TNF receptor superfamily member 21)
- ABTB2 (ankyrin repeat and BTB domain containing 2)
- ZSWIM6 (zinc finger SWIM-type containing 6)
- TJP1 (tight junction protein 1)
- LOC102724023 (glutamine amidotransferase class 1 domain containing 3B)
- PITPNC1 (phosphatidylinositol transfer protein cytoplasmic 1)
- IGF2BP2 (insulin like growth factor 2 mRNA binding protein 2)
- PDLIM5 (PDZ and LIM domain 5)
- KRT20 (keratin 20)
- HIVEP2 (HIVEP zinc finger 2)
- LAMA4 (laminin subunit alpha 4)
- MYO1E (myosin IE)
- KRT18 (keratin 18)
- RPS3 (ribosomal protein S3)
- INTS6 (integrator complex subunit 6)
- PTPRK (protein tyrosine phosphatase receptor type K)
- CYP3A5 (cytochrome P450 family 3 subfamily A member 5)
- NFAT5 (nuclear factor of activated T cells 5)
- NTN4 (netrin 4)
- FAT1 (FAT atypical cadherin 1)
- RPS6 (ribosomal protein S6)
- NEDD4L (NEDD4 like E3 ubiquitin protein ligase)
- TNFAIP3 (TNF alpha induced protein 3)
- CTBP2 (C-terminal binding protein 2)
- NCEH1 (neutral cholesterol ester hydrolase 1)
- B2M (beta-2-microglobulin)
- SLC2A1 (solute carrier family 2 member 1)
- AKAP13 (A-kinase anchoring protein 13)
- FOSB (FosB proto-oncogene, AP-1 transcription factor subunit)
- PLK2 (polo like kinase 2)
- PDE4D (phosphodiesterase 4D)
- PPP1R15A (protein phosphatase 1 regulatory subunit 15A)
- GCNT3 (glucosaminyl (N-acetyl) transferase 3, mucin type)
- ERRFI1 (ERBB receptor feedback inhibitor 1)
- RPS12 (ribosomal protein S12)
- TRIB1 (tribbles pseudokinase 1)
- SERPINA1 (serpin family A member 1)
- DST (dystonin)
- FNDC3B (fibronectin type III domain containing 3B)
- IFIT2 (interferon induced protein with tetratricopeptide repeats 2)
- VMP1 (vacuole membrane protein 1)
- TPT1 (tumor protein, translationally-controlled 1)
- ETV6 (ETS variant transcription factor 6)
- RAB7A (RAB7A, member RAS oncogene family)
- KLF5 (KLF transcription factor 5)
- MBNL1 (muscleblind like splicing regulator 1)
- SRRM2 (serine/arginine repetitive matrix 2)
- SLC12A2 (solute carrier family 12 member 2)
- KRT8 (keratin 8)
- MYO5B (myosin VB)
- GAREM1 (GRB2 associated regulator of MAPK1 subtype 1)
- SGMS2 (sphingomyelin synthase 2)
- ADARB1 (adenosine deaminase RNA specific B1)
- PRR5L (proline rich 5 like)
- LPP (LIM domain containing preferred translocation partner in lipoma)
- EGR1 (early growth response 1)
- AREG (amphiregulin)
- HIVEP1 (HIVEP zinc finger 1)
- ATP1B1 (ATPase Na+/K+ transporting subunit beta 1)
- EEPD1 (endonuclease/exonuclease/phosphatase family domain containing 1)
- AFF1 (ALF transcription elongation factor 1)
- RNF213 (ring finger protein 213)
- TRAPPC9 (trafficking protein particle complex subunit 9)
- PDZD8 (PDZ domain containing 8)
- DCBLD2 (discoidin, CUB and LCCL domain containing 2)
- EIF3H (eukaryotic translation initiation factor 3 subunit H)
- RPS17 (ribosomal protein S17)
- POF1B (POF1B actin binding protein)
- TMC5 (transmembrane channel like 5)
- VCL (vinculin)
- VEGFA (vascular endothelial growth factor A)
- PUM1 (pumilio RNA binding family member 1)
- RPL23 (ribosomal protein L23)
- ATXN1 (ataxin 1)
- EPS8 (EGFR pathway substrate 8, signaling adaptor)
- ERN1 (endoplasmic reticulum to nucleus signaling 1)
- ST3GAL1 (ST3 beta-galactoside alpha-2,3-sialyltransferase 1)
- MCL1 (MCL1 apoptosis regulator, BCL2 family member)
- BCL2L1 (BCL2 like 1)
- PLOD2 (procollagen-lysine,2-oxoglutarate 5-dioxygenase 2)
- EGFR (epidermal growth factor receptor)
- RPS19 (ribosomal protein S19)
- POTEF (POTE ankyrin domain family member F)
- ARHGAP32 (Rho GTPase activating protein 32)
- BAIAP2L1 (BAR/IMD domain containing adaptor protein 2 like 1)
- SIK3 (SIK family kinase 3)
- FOXO1 (forkhead box O1)
- GMDS (GDP-mannose 4,6-dehydratase)
- RASEF (RAS and EF-hand domain containing)
- TMEM65 (transmembrane protein 65)
- GOLGB1 (golgin B1)
- GPBP1 (GC-rich promoter binding protein 1)
- PPARD (peroxisome proliferator activated receptor delta)
- UTRN (utrophin)
- B4GALT5 (beta-1,4-galactosyltransferase 5)

Decreased expression (100):
- HSPA5 (heat shock protein family A (Hsp70) member 5)
- HSP90B1 (heat shock protein 90 beta family member 1)
- NDRG1 (N-myc downstream regulated 1)
- TXNRD1 (thioredoxin reductase 1)
- NAMPT (nicotinamide phosphoribosyltransferase)
- KDM3A (lysine demethylase 3A)
- GFPT1 (glutamine--fructose-6-phosphate transaminase 1)
- PIK3C2A (phosphatidylinositol-4-phosphate 3-kinase catalytic subunit type 2 alpha)
- GARS1 (glycyl-tRNA synthetase 1)
- ITPKC (inositol-trisphosphate 3-kinase C)
- ZMYM2 (zinc finger MYM-type containing 2)
- RAD21 (RAD21 cohesin complex component)
- GOLGA4 (golgin A4)
- PDIA3 (protein disulfide isomerase family A member 3)
- ARL6IP1 (ARL6 interacting reticulophagy regulator 1)
- OGA (O-GlcNAcase)
- PDIA4 (protein disulfide isomerase family A member 4)
- TNFRSF10B (TNF receptor superfamily member 10b)
- ESRP1 (epithelial splicing regulatory protein 1)
- COG5 (component of oligomeric golgi complex 5)
- PTMA (prothymosin alpha)
- PARP4 (poly(ADP-ribose) polymerase family member 4)
- HDLBP (high density lipoprotein binding protein)
- FAM13A (family with sequence similarity 13 member A)
- USP3 (ubiquitin specific peptidase 3)
- LCORL (ligand dependent nuclear receptor corepressor like)
- MORF4L2 (mortality factor 4 like 2)
- TAF1D (TATA-box binding protein associated factor, RNA polymerase I subunit D)
- H1-0 (H1.0 linker histone)
- TPD52 (tumor protein D52)
- AGR2 (anterior gradient 2, protein disulphide isomerase family member)
- HMGB1 (high mobility group box 1)
- HSPD1 (heat shock protein family D (Hsp60) member 1)
- CANX (calnexin)
- BTBD9 (BTB domain containing 9)
- ADAM17 (ADAM metallopeptidase domain 17)
- NUCKS1 (nuclear casein kinase and cyclin dependent kinase substrate 1)
- TMEM41B (transmembrane protein 41B)
- SEC31A (SEC31 homolog A, COPII component)
- S100A6 (S100 calcium binding protein A6)
- PAN3 (poly(A) specific ribonuclease subunit PAN3)
- TM9SF3 (transmembrane 9 superfamily member 3)
- RAB1A (RAB1A, member RAS oncogene family)
- PLAUR (plasminogen activator, urokinase receptor)
- RTN3 (reticulon 3)
- ANLN (anillin, actin binding protein)
- GNAS (GNAS complex locus)
- NECTIN2 (nectin cell adhesion molecule 2)
- SEC24D (SEC24 homolog D, COPII component)
- WASF2 (WASP family member 2)
- HM13 (histocompatibility minor 13)
- TRA2A (transformer 2 alpha homolog)
- GCLC (glutamate-cysteine ligase catalytic subunit)
- CEP95 (centrosomal protein 95)
- TCEA1 (transcription elongation factor A1)
- P4HA1 (prolyl 4-hydroxylase subunit alpha 1)
- JMY (junction mediating and regulatory protein, p53 cofactor)
- ZDHHC20 (zDHHC palmitoyltransferase 20)
- SMC4 (structural maintenance of chromosomes 4)
- LYZ (lysozyme)
- CENPF (centromere protein F)
- RAB6A (RAB6A, member RAS oncogene family)
- PJA2 (praja ring finger ubiquitin ligase 2)
- PRKRIP1 (PRKR interacting protein 1)
- HMGB2 (high mobility group box 2)
- SCD (stearoyl-CoA desaturase)
- ASNS (asparagine synthetase (glutamine-hydrolyzing))
- FANCI (FA complementation group I)
- MINDY2 (MINDY lysine 48 deubiquitinase 2)
- LARS1 (leucyl-tRNA synthetase 1)
- FAM162A (family with sequence similarity 162 member A)
- COPB1 (coat protein complex I subunit beta 1)
- MKI67 (marker of proliferation Ki-67)
- TAS2R14 (taste 2 receptor member 14)
- FAM135A (family with sequence similarity 135 member A)
- SEPTIN2 (septin 2)
- SRP54 (signal recognition particle 54)
- SLC31A1 (solute carrier family 31 member 1)
- CALU (calumenin)
- STARD4 (StAR related lipid transfer domain containing 4)
- LMAN1 (lectin, mannose binding 1)
- PSME4 (proteasome activator subunit 4)
- FBXO42 (F-box protein 42)
- NFIA (nuclear factor I A)
- ANKIB1 (ankyrin repeat and IBR domain containing 1)
- NBAS (NBAS subunit of NRZ tethering complex)
- MZT1 (mitotic spindle organizing protein 1)
- KLHL24 (kelch like family member 24)
- UFM1 (ubiquitin fold modifier 1)
- MXI1 (MAX interactor 1, dimerization protein)
- P4HB (prolyl 4-hydroxylase subunit beta)
- HIBADH (3-hydroxyisobutyrate dehydrogenase)
- NBEAL1 (neurobeachin like 1)
- KPNB1 (karyopherin subunit beta 1)
- SLC35A3 (solute carrier family 35 member A3)
- NFXL1 (nuclear transcription factor, X-box binding like 1)
- TMEM165 (transmembrane protein 165)
- TOP2A (DNA topoisomerase II alpha)
- PNRC1 (proline rich nuclear receptor coactivator 1)
- CKAP2 (cytoskeleton associated protein 2)
